Gene set: MCF7 BOSUTINIB 100NM 24H
Species: Homo sapiens
Database: Enrichr library Sciplex Drug Perturbation Signatures 2025
Set type: genes differentially expressed after treatment with a drug or compound
Resource: https://jaspar.elixir.no/

Up-regulated or higher (498):
SSBP2, HIVEP3, PPP3CA, RDX, LARGE1, RPL15, CTBP2, KRT19, TMSB10, ADAMTS19, HERC6, RPL12, CD24, PSMD4, PSMA7, TENM3, KRT18, IFIT3, ACTG1, IER3, ALCAM, WAC, HNRNPC, GNB2, TMPRSS4,
RPLP2, CEP250, DAG1, TMF1, SLC19A2, MAP3K3, MYADM, UPF3B, KLHL36, ANK3, MARCHF7, CLIC3, MYO1B, EEF2, ADARB1, SPTLC2, H2BC8, TASP1, SPOPL, LNX2, RPL37, CNOT11, ZKSCAN1, MAP4, MINDY2,
SLC24A3, NPEPPS, HEATR5A, BCOR, ZZZ3, OTUD7B, FGF13, IMMT, CCSER1, NRG3, FBXL20, MYCBP2, PLEKHA6, MTPN, CRYBG1, CHD8, TMEM120B, NCAM2, PTPRJ, ZFX, LYPD6, PRKG1, KIFBP, ATP2A3, ETF1,
ATP2B4, JMJD1C, MED13, FRMD5, PKN2, PAWR, PHGDH, TULP4, ARID4B, KPNA6, LRCH3, PTPN14, QRICH1, INTS6, MYOF, GULP1, PDZD2, LRPAP1, BCAS3, ATP2B1, BASP1, TAF4, COPG1, COMMD10, PHACTR2,
CLIP1, DTWD2, UBE2D2, GPBP1L1, CD55, SLX4IP, ZNF609, KALRN, NQO1, BICD1, ABCA5, DCDC2, SNX6, ENAH, MAP3K13, RPL23, DENND4C, FLNA, SLC7A2, GOLGA2, ZMYND8, CFDP1, PIP5K1A, HS6ST1, AGPAT3,
KLHL24, ERLEC1, RIPK2, AHI1, UBR2, UNC13B, DNAJB6, PARP14, ID3, RPS21, ITPRID2, RPL21, ATP6AP1, DTNA, DUSP16, RAB10, GRN, RAB3GAP2, STC2, RAP2C, LONRF2, HS6ST3, LRP1B, TAOK3, EIF2AK2,
UTRN, DIS3L2, HYOU1, THRAP3, SAMD9, POTEF, SLC26A2, GIPC1, SCARB2, ITPR2, ITGB5, ABL2, RPS17, GPRC5A, GNGT1, ISG15, TMEM150C, TIAM2, TNRC6C, RHOBTB3, SPOP, CTNND1, TOR1AIP2, DST, BLZF1,
PANK3, PTP4A1, NHERF1, CCS, AMBRA1, MYL12B, GATA3, TESK2, OAS3, GPATCH2, FBXL18, NUMA1, QSER1, BAZ2B, SLC39A6, SRGAP1, CHST15, CTNNA1, TM7SF3, GSE1, ARMH3, PREX1, B2M, RECQL5, FTSJ3,
PFDN4, MGST1, VCP, MKLN1, PARP4, STAT1, HELZ2, KIAA0319L, CDK6, NR4A1, CKS2, PDZD8, ELOF1, NBPF15, OCIAD1, GOLGB1, PTPN21, FBP1, ZC3HAV1, TXNIP, CNOT6L, MAVS, ATP6V1G1, SOS1, DOCK5,
RPL37A, DSCAM, FOXO3, DCAF5, MTIF2, HELZ, MAX, ETFA, SNED1, RC3H1, BCAR3, BTBD7, PATJ, ST3GAL4, STK24, AHNAK, ITGA3, MYO16, CAP1, FOXJ3, GPATCH8, FOXK2, SPATS2L, UBB, CD81,
PPT1, RPS9, RPL10A, MBTPS1, IFI27, DDX60L, ANKRD46, LMBR1, LLGL2, CUL1, TMOD3, KIDINS220, COX5B, DCAF7, SFTPA2, ZNF516, TFF1, LATS2, PBX1, FREM2, HS3ST3A1, ITSN2, LRBA, TAPBP, ZNF75D,
UST, NRP1, MLLT3, BRWD1, SAMD12, INF2, PMP22, SLC10A7, TGIF1, MARK3, NR3C1, COG7, LYPD6B, FAU, CACNG4, JAK1, PCYOX1, CST3, ABCC5, PDE4D, RNASEK, PSD3, PTPN12, PTPRF, NOS1AP,
TM7SF2, NCOA6, PPP1CB, ATXN7, CCDC170, ADAMTS9, SCD, RSF1, NBAS, MALRD1, ZNF785, RPL38, TMEM117, PTPRG, TFDP2, STARD13, MTDH, TRIM33, FOXO1, ATRAID, TMCC1, SYAP1, STK39, LPGAT1, BAG1,
AFF4, RELL1, KMT2E, PAN3, TPT1, ELP2, PHYKPL, EPB41L5, TTC17, USP24, PSEN1, BBX, CUX1, TSLIG1, ASXL1, NEDD4L, SLC38A1, ZNFX1, KAT7, EHMT1, WDFY1, JADE3, PARP9, TNKS2, PDE8A,
IFIH1, ATP5F1B, MEAF6, MORF4L2, SLC25A2, PPFIA1, XRN1, TGOLN2, MYO6, STRN3, GPC6, RAB6A, MYL12A, SACK1B, FTH1, ADCY9, SDC4, SECISBP2, RPS11, SYTL4, COX6C, MECP2, RIC1, ZNF703, GSK3B,
MLPH, RPS13, CLU, SGMS1, SPAST, STK38, WASF2, HLA-E, UBE2H, TRIM56, NT5C2, SGCG, ANXA6, PITPNC1, GNS, FBXO42, NAV1, IFI6, PURA, CCDC125, RREB1, ERBB4, WIPF1, SHLD2, MYO9A,
SCAMP1, BCAS4, PDZRN3, SLC25A30, SRPK2, ZBTB37, RPS28, CLCN3, CSNK1A1, BRD2, ARHGAP12, INTS13, CAPZB, COG4, DCBLD2, RBL2, PLEC, RPL35A, AP1G2, ACTN1, RPS8, SCAMP2, ARSG, ELAPOR1, GMDS,
SLC38A2, ENPP1, RNF213, CAB39, BMPR2, EPB41L1, ERC2, ATXN1, EXOC6B, PCED1B, ACSL3, KRIT1, DEPTOR, MARK2, ITFG2, IGF1R, SNX29, BCAS1, CTNND2, LGR4, OS9, CDC42BPB, TMBIM6, DGCR2, FTL,
GLRA3, TENT5A, TRAK2, UBE4B, NOL10, LRRFIP1, RPS27, EEIG2, IDI1, MYO5C, COBL, ANKMY1, KLF6, CACNB2, MDM2, MED13L, ERBB3, SHANK2, MXD4, RALGAPA1, SP100, RB1CC1, NMD3, FNBP4, ANAPC11,
MB21D2, EEF1D, RPL11, ASAP2, ATP8A1, DCAF11, CADM1, CYB5R4, ZFHX3, RNF169, TUBA1C, HACD3, UBC, SPTAN1, STC1, GABPB2, LRCH1, RIGI, CALM2, SECISBP2L, CUTA, FOXK1, RABL6

Down-regulated or lower (499):
ABCA12, ABHD12, ABI2, ACTN4, ADCY1, AFG2A, AGAP1, AGPAT2, AK1, AKAP13, ALG3, AMMECR1, ANKS1B, AP1S1, APBB2, AREG, ARFGEF1, ARFGEF2, ARHGEF12, ARID1B, ARPC2, ASH1L, ASXL2, ATAD2, ATP8A2,
AVEN, AVL9, BARD1, BAZ1B, BCAP31, BIRC6, BMP7, BPTF, BRCA1, BRCA2, BRD4, BRI3BP, BRIP1, BSG, C1QBP, CA12, CA4, CABIN1, CADPS2, CAMKMT, CAPN8, CARM1, CASK, CBFA2T2, CBL,
CCDC14, CCND1, CCNK, CCNY, CCT7, CDC42SE2, CDH15, CDV3, CELSR2, CENPB, CENPP, CEP128, CEP192, CEP350, CFAP44, CHCHD3, CHD9, CKAP4, CLASP1, CLIC4, CLNS1A, CLPTM1, CMC2, CMSS1, CNKSR3,
CNNM2, COL4A5, COL4A6, COPE, CREBBP, CSDE1, CSE1L, CSTPP1, CTSA, CTSD, CUEDC1, CUL3, CXXC5, CYBA, CYRIB, DDHD1, DDX41, DDX46, DDX50, DEK, DENND4A, DGKH, DHX15, DHX9, DIAPH3,
DICER1, DIP2B, DLC1, DLG1, DNA2, DNAJC1, DNAJC22, DNAJC5, DNM1L, DNMBP, DNMT3A, DSPP, DTNBP1, DYNC1H1, ECE1, EEIG1, EHBP1, EHD1, EIF2A, EIF3H, EIF5AL1, ELP4, EMP2, ENO1, EPHA4,
EPS15L1, ERBIN, ERLIN1, ESR1, EVL, EVPL, FAF1, FANCA, FANCI, FANCM, FBXO11, FBXW7, FERMT2, FIBCD1, FMN1, FOXRED2, FRYL, FUS, FUT8, FXR1, FZR1, GALNT6, GAPDH, GAPVD1, GATAD2A,
GATAD2B, GFRA1, GLG1, GLYR1, GMPS, GNA12, GNA14, GNAS, GOLGA4, GPBP1, GPD2, GPHRA, GREB1L, GRHL2, GSPT1, H1-10, H2AZ2, H3-3B, H4C3, HACD2, HAT1, HCFC1, HDGFL3, HEATR6, HECW2,
HELLS, HEXB, HIF1A, HIPK1, HLTF, HM13, HMCN1, HMGB1, HMGN1, HOOK2, HSDL2, HSP90AA1, HSP90AB1, HSPB1, HSPH1, ICE1, IDE, IDH2, IFNAR1, INPP4B, INTS2, ITCH, ITGAV, ITGB4, ITGB6,
ITPK1, ITSN1, JARID2, KDELR1, KHDRBS1, KIF4A, KIF5B, KMT2A, KMT2C, KPNB1, KTN1, KYNU, LARP4, LCORL, LDLRAD3, LDLRAD4, LIMS1, LOC112694756, LRIG1, LRP8, LTO1, LURAP1L, LY6E, MACC1, MACF1,
MACROD1, MACROD2, MACROH2A1, MAGI3, MAP3K1, MAP3K20, MAST4, MBNL1, MCM4, MCM7, MEIS1, MFSD11, MGP, MKI67, MMS22L, MON2, MPP7, MREG, MSH2, MSI2, MTA3, MTCL2, MUC16, MUSK, MYB,
MYBL1, MYO1E, MZT2B, NAA25, NBPF19, NCAPG2, NEBL, NECTIN2, NF1, NHSL1, NOP58, NR2F2, NR6A1, NSD2, NUDC, NUP153, NUP155, NUP160, NUP205, NXNL2, ORAI2, PACSIN2, PALLD, PARD3, PARD6B,
PBX3, PCLO, PCNX1, PDIA6, PDS5A, PEAK1, PERP, PGP, PHC3, PHF14, PHIP, PHLDB3, PI4KA, PIK3CB, PIP4K2A, PJA2, PKM, PLEKHA5, PLXDC2, PMEPA1, PNKD, POLE, POLK, PPDPF, PPM1E,
PPM1H, PPP1R13B, PPP2R5E, PPP4R3A, PRAG1, PRDX2, PRDX5, PRELID1, PRKCA, PRKRIP1, PROSER2, PRPF6, PRR14L, PSMD5, PTBP2, PTGES3, PTPRK, PTPRS, PTRH2, PUM2, R3HDM1, RAB31, RABGAP1, RAD18, RAD21,
RAD51B, RAD51C, RANBP17, RASAL2, RBM39, RBM4, RBPMS, RC3H2, RCOR1, RDH11, REV3L, REXO2, RFC2, RFWD3, RGS17, RHPN2, RMND1, RNF138, RNF168, RPL3, RPL5, RPRD1A, RPRD2, RPS16, RPS3,
RPS6KA5, RPSA, RTN3, RTN4, RUFY1, RXRA, SATB2, SCAI, SCUBE2, SDK1, SEMA3C, SENP6, SEPTIN9, SERPINA3, SETD5, SETX, SFPQ, SFXN2, SH3BGRL, SH3D19, SHISA9, SIDT1, SIL1, SIVA1, SKA2,
SLC12A9, SLC1A5, SLC25A13, SLC25A25, SLC31A1, SLC35H1, SLC44A1, SLC4A7, SLC9A1, SLCO3A1, SLF2, SMAD3, SMARCC1, SMC1A, SMC4, SMC6, SMIM14, SMIM44, SMPD4, SNRPD2, SNX5, SPAG9, SPPL3, SPRED2, SPTSSB,
SRBD1, SREBF1, SRRM2, ST6GALNAC2, ST8SIA6, STARD10, STAT3, STT3B, SUCO, SULF2, SUMO2, SYNCRIP, SYNE2, SYT12, TANC2, TBC1D16, TBC1D9, TBX2, TCF20, TCF7L2, TET2, TET3, TEX10, TEX2, THBS1,
THOC2, THSD4, TIAM1, TIMELESS, TK1, TMEM164, TMEM245, TMPO, TMTC2, TNK2, TNPO3, TNRC18, TOM1L2, TOMM70, TOP6BL, TOPBP1, TPM3, TRAP1, TRAPPC12, TRAPPC9, TRIM28, TRPS1, TSC22D1, TSR1, TTLL10,
TUBA1B, TUBB, TUBD1, TUFM, UACA, UBA6, UBE2N, UGDH, UGGT1, USP32, USP36, USP37, UTP14A, VAPB, VDAC2, VEGFB, VGLL4, VKORC1L1, VOPP1, VPS53, VPS72, VTI1A, WAPL, WDFY3, WDHD1,
WDR62, WNK1, WWOX, WWP1, XBP1, XPO1, XPO5, XRCC2, XRCC3, YIPF2, YLPM1, YWHAB, YY1, ZCCHC10, ZFC3H1, ZFP36L2, ZHX3, ZMYND11, ZNF106, ZNF292, ZNF367, ZNF638, ZNF718, ZNRF3
